Increased/decreased resistance to virus in Vero-E6|VERO C1008, Virus: rcVSV-SARS-CoV-2-S (vesicular stomatitis virus expressing the SARS-CoV-2 spike)
Chlorocebus sabaeus, BioGRID ORCS

A custom mini-pool library was used that targeted 1,331 SARS-CoV-2 interactome proteins to screen for factors that impact virus-induced cell death. The viral screen identified genes that confer resistance (pro-viral) or sensitization (anti-viral) when targeted by sgRNAs. These are indicated by a positive Z-score for enrichment (pro-viral genes knocked out) or depletion (anti-viral genes knocked out), respectively, with a conservative significance threshold of  FDR =< 0.001.

Cells: Vero-E6|VERO C1008 (African green monkey kidney cell line)
Setup: Virus Exposure, 7 Days, Virus: rcVSV-SARS-CoV-2-S (vesicular stomatitis virus expressing the SARS-CoV-2 spike)
Phenotype: response to virus
Library: CRISPRn Targeted Library (Flynn, 2021) (CRISPRn, knockout, Cas9)
Format: Pool, positive and negative selection
Genes scored: 1345
Analysis: Delta Z scores
Hit criterion: Score.1 (Z-score) < 0.0 AND Score.2 (FDR) <= 0.001 OR Score.1 (Z-score) > 0.0 AND Score.2 (FDR) <= 0.001
Study: Flynn RA (2021), PMID 33743211

Hits (451):
ACE2, CTSL, SMARCA4, TNPO1, DRG1, KIF5B, AKAP8, LETM1, DDX39A, PSMA3, TMEM40, FXR2, RPL8, EIF3D, HMGB1, SELENOO, PSMC6, ARHGAP5, MARS2, ZC3H15, RBM47, NUFIP2, HNRNPF, PDCD6, CSDE1,
RPL30, GPI, DHX30, YWHAE, CAPRIN1, SLC25A13, SAFB2, ME2, EEF1G, ENO3, RPLP0, DNAJB1, CHORDC1, IDH1, TRIM56, RPS3, LMNA, NLN, FLII, POR, ANP32B, UHRF1, UBE2L3, TRMU, PHPT1,
PSMD11, CBR4, HELZ, VIM, PSMB5, GIPC1, SPAG17, PAIP1, CDK11A, PRMT1, HSD17B4, TACO1, ZNF326, CUL3, NAPRT, ERP44, STOML2, CAPNS1, CAP1, KTN1, NDUFA12, PLRG1, GORASP2, UQCRFS1, DNM2,
FMR1, DDX17, LOC103219015, DDX1, LGALS7, UBE2M, FTSJ2, LOC103225124, MSI1, RNH1, EIF3E, CAT, TUBB6, HAT1, NAP1L4, ZNF787, OXSM, PCBP1, PKP2, GRPEL1, PSMC4, SLC25A5, SET, MSN, G3BP2,
NDUFV2, PRPS1, MYOM1, SF3B2, SULT2A1, SMG1, HNRNPA0, PRKAR1A, VASP, STX7, DERPC, TRMT112, MYOF, MRM2, HBB, TSLIG3B, TRA2B, TSLIG3A, LSG1, SH3BGRL3, NDUFA6, MRPS7, WARS1, YBX3, PSMD14,
KRT73, KIF2C, NDUFA5, RPL6, ACTR2, CDK1, UGDH, APRT, STT3A, SERPINH1, TRAM1, EIF3J, PEG10, LRRC47, FLNA, RAB7A, ECHDC3, ACP1, MLEC, RAB2A, YARS1, PAFAH1B1, TUBB8, DFFA, FAM50A,
UBE2D2, COX5A, DPYD, HNRNPLL, FXN, ZC3HAV1, PFKP, ANXA1, ACTN1, LOC103242384, NES, PGK1, PNN, GMPS, RCC2, FUS, DNMT1, NARS1, CNOT1, ARIH2, LUC7L, XAB2, RPL12, PRXL2A, PSMA4,
TUBA1A, ERP29, IPO9, U2AF1, RBBP4, PGD, POLR2B, SQSTM1, EIF3L, PUF60, DUT, CSRP1, TBL2, SRBD1, CNDP2, SERPINB6, ABHD10, DHX9, PLIN2, H3C15, RPL28, DCD, SYNE2, HDAC1, RPA1,
CCAR2, EEF1A1, GCN1, MIPEP, PFKM, QARS1, RACK1, STIP1, METAP2, PYGM, SNRNP70, NOMO1, PITRM1, PSMB2, SHMT1, IMPDH2, ALDOC, DBNL, TXN, FDFT1, SARNP, SMG8, API5, MAP1B, AASDHPPT,
PSMD7, EIF5A, PTPN1, DBN1, LIAS, SLC30A1, LOC103230584, TAF15, GANAB, CAPZB, YWHAB, LOC103216195, SEPTIN9, RAB5A, HMGN1, TPI1, MRPL24, PSMA1, EEF2, CCT5, MICALL1, SAE1, BLMH, AHSA1, TRIP10,
IPO5, PSMG1, AK1, ANXA2, RPS26, EIF4H, ZNF438, METTL15, TRIM25, NCOA5, HNRNPR, DYNC1H1, H1-4, TRIM71, CAPZA2, ARF4, H1-2, UBA5, LOC119623343, SMG6, FARSB, FABP1, DHCR7, LOC103228813, PPP1CB,
PSMA6, EIF2A, RPN2, SF1, SRP72, EIF3A, TMPO, CDK2, INF2, NMT1, ALYREF, CRNKL1, IPO7, RBMX, HNRNPAB, DDOST, PSMD3, UBE2K, PEBP1, XRCC6, MAGOH, PSAT1, SUGT1, CANX, RPL21,
CPSF2, ILF2, PIN4, NDUFAF3, TKT, GSK3B, HNRNPA3, PSPH, CDSN, LDHB, FEN1, USP7, YTHDF2, NT5C3A, BCAS2, CSRP2, MCM6, RAVER2, TARS1, EIF4E, LARP1, HNRNPD, CSTF1, WDR33, MAPK1,
IGBP1, P4HB, HSPA5, SERBP1, SAR1A, RAN, GEMIN5, SNRPA1, RNMT, DDX6, EEF1E1, SRSF1, HNRNPH1, HNRNPU, RPL36A, WDR12, ALDH1A1, GFPT1, RPL3, RBM8A, PARP1, WBP11, STAU2, DNAJA1, RAD23B,
UMPS, HSPH1, RPL5, UBP1, ANXA5, DDX5, RPL24, PDIA4, NACA, ANXA7, CKAP4, NUCLEOLIN, FDPS, BLVRA, SNRPF, EIF1AX, CCT3, RARS1, EIF4G3, PCYT2, LRRC59, RPS27A, ABCE1, SNRPB2, RPS20,
PSMC1, SMC2, EIF5, PELO, HGD, HSD17B2, PPP4C, BAZ1A, RPS16, TLN1, PSMD5, SUPT16H, NUP43, PRP4K, RBM10, MDN1, PRKCSH, RBM39, CABIN1, NDUFS2, DDX47, LOC103238357, MCM5, G6PD, RPL26,
PRPF38A, RPS18, NSUN4, CDK6, EFTUD2, NF2, ACIN1, GRB7, PPP2R1A, CCT2, CFL1, PRPF40A, ERH, SUB1, DDX21, PSMB3, CDC37, CKAP5, METAP1, SLTM, HNRNPA2B1, MRPL39, HIRA, SSBP1, CDC40,
CPA4, RPS15, HNRNPL, NAPG, PABPC1, EIF2S1, OTUB1, RPL18A, SNRPC, NSFL1C, DHX38, TMEM33, SUMO2, CTPS1, UGP2, DHX15, AQR, RPS19, LDHA, PRKRA, HSPA8, KPNA2, UBR4, COASY, NONO,
ZC3H4
